Gene set: BRD-K80672993_-666_PC3_6.0_h_10.0_um
Species: Homo sapiens
Database: Harmonizome dataset LINCS L1000 CMAP Signatures of Differentially Expressed Genes for Small Molecules
Set type: small molecule perturbation
Association: gene-small molecule associations by differential expression of gene following small molecule perturbation
Measurement: gene expression by L1000 assay

Increased expression (6):
DPT GALNT3 HMOX1 INHBA MYC TPD52L1

Decreased expression (3):
MEIS2, SOD2, KIF20A
